# BRD-K10882151_BO2 (inhibits RAD51)_HT29_6.0_h_40.0_um

Organism: Homo sapiens
Source: Harmonizome dataset LINCS L1000 CMAP Signatures of Differentially Expressed Genes for Small Molecules
Set type: small molecule perturbation
Association: gene-small molecule associations by differential expression of gene following small molecule perturbation
Measurement: gene expression by L1000 assay

Increased expression (39):
1060P11.3, ADM, AKR1B10, AKR1C1, ALDH3A1, BAG3, CLU, CTH, DDIT4, DNAJB1, FADS1, FGFBP1, FOSL1, FTH1, FZD5, GCLM, HERPUD1, HMGCS1, HMOX1, HSPA1A, HSPA6, HSPA8, HSPH1, INSIG1, KRT6A,
LDLR, MAFB, ME1, MSMO1, PHLDA2, PIR, PSAP, SCD, SERPINH1, SLC7A11, SLC7A5, SQSTM1, TRIB3, UPP1

Decreased expression (23):
PTGS2, PRR15L, TIPARP, GREM1, RGS2, RARRES1, SPINK1, KIF20A, SULF1, HOXA5, HOXA10, LUM, PRSS2, SEMA5A, FAP, DDB2, ACTA2, MXRA5, CCNF, GUCY1A1, SESN1, FAM13A, HPGD
